Organism: Homo sapiens
Source: Enrichr library LINCS L1000 Chem Pert
Set type: genes differentially expressed after treatment with a drug or compound
Resource: https://clue.io/

Up-regulated or higher (28):
ADAP1, ADH5, AK2, AOX1, ARHGAP22, ATP2B1, ATXN2L, BHLHE40, CLEC16A, CLN5, CSK, CTBP2, DTNA, EI24, EXOG, FOXG1, FRMPD1, GYS1, HAVCR1, HTR3A, IL16, KBTBD11, LOX, LSM14A, OGFOD1,
PNP, TCERG1, VPS26C

Down-regulated or lower (34):
KIFBP, GFI1B, CIB2, FOLH1, ADCK2, GABRG2, IFNA2, PAK4, CYP2D6, CALY, BCAT1, CDK10, DSCC1, TFDP1, ARIH2, BAZ1B, DYNLL1, RNPS1, OXCT1, STAT5B, TIMM17B, CD7, GNPDA1, GNAS, SATB1,
ADGRE3, NIBAN1, PSME2, RETREG2, GUCY1A2, ST3GAL5, ELF5, DUSP4, YRDC

Gene set: CPC013 MCF7 24H-BRD-K81609421-10.0
